CPC007 MCF7 24H-BRD-K97274161-10.0
Homo sapiens, Enrichr library LINCS L1000 Chem Pert

Set type: genes differentially expressed after treatment with a drug or compound
Resource: https://clue.io/

Up-regulated or higher (30):
ADK, ALDH3B1, ARHGEF16, CALY, CCND1, CHP2, COCH, CTTN, DPT, DTX2, EDA2R, EYA2, GFUS, GTPBP8, HSPG2, HUS1, IDUA, IFNW1, IGF1R, ITGA5, ITGB5, ITGBL1, KAT8, KDM5B, LMO4,
MRPL15, MUSK, PPFIBP2, PPIA, TBC1D1

Down-regulated or lower (14):
ABLIM1, ADGRB3, ASGR2, ATG9A, ATXN7L1, BLK, CASP2, CREB3L1, DECR1, FAM184A, HADHA, TIMELESS, TM9SF3, ZNF862
